Set: LST1
Species: Homo sapiens
Database: Harmonizome dataset LINCS L1000 CMAP CRISPR Knockout Consensus Signatures
Description: leukocyte specific transcript 1. The protein encoded by this gene is a membrane protein that can inhibit the proliferation of lymphocytes. Expression of this gene is enhanced by lipopolysaccharide, interferon-gamma, and bacteria. Several transcript variants encoding different isoforms have been found for this gene. [provided by RefSeq, Oct 2011] (NCBI Entrez Gene Database, 7940)
Link: https://ncbi.nlm.nih.gov/gene/7940
Set type: gene perturbation
Association: gene-gene associations by differential expression of gene A following perturbation of gene B
Measurement: gene expression by L1000 assay

Increased expression (249):
FABP4 COG7 CD40 CD36 AZGP1 MGLL CA2 S100A9 MX1 AQP3 TUBB2A CXCL12 HBB HTATIP2 CRABP2 CEP15 CHST15 IFI27 TMEM45A DEFB1 KLK8 ARG1 GPX3 TNFSF10 TGM2
RARRES2 CCL4 PDZK1IP1 LYPD3 SLAMF7 ATF3 CSRP2 CAV2 DNMT3A RAB38 LAMP3 PHLDA1 ACKR3 LXN MSMB TNIP1 PAPSS2 CSTA SNX10 LITAF KRT14 PDE2A S100A7 PBX3 AKAP12
POLR2D HERC5 NID1 KLK5 CALML3 CHRDL1 ANXA3 TRIM29 SYNPO CTSS IVNS1ABP COCH KYNU THBD MUC5AC CXCL1 HSPH1 BIRC3 RGCC IFIT3 SUPV3L1 ATP6V1D FABP5 ACSL1 PTGER4
SDC1 TNS1 GPR137B PPARG DAXX C5AR1 KRT1 P3H2 VWF NEBL TFAP2C NEFH GATM TACSTD2 CCN5 SULT1C2 SLC7A7 AHNAK2 SERPINB2 NCF2 RNF144A GJA1 CALML5 KLK7 NPIPB3
BCL2A1 DSG1 MYO5A AIM2 ACP5 FCGR2B FXYD2 GALC HILPDA CFD INAVA TRIP6 KLK11 CRISP3 PPL RRAGD PLAGL1 HSPA6 RND3 ALCAM MDFIC ADIRF SLC6A8 CFDP1 ITGAM
HSPA2 PLCG2 SLC43A3 SLC15A3 IFIH1 SERPINB3 LY6D SFRP1 HLA-DRB1 GPNMB MX2 FOSB LORICRIN DNASE1L3 TM7SF2 NPY1R ADIPOQ BST2 IDH2 ADH1B CLEC3B GRB7 IRF7 MNDA SPRR1A
PLVAP ITIH5 LCP1 FSCN1 POGLUT2 PIP CCL5 TLE4 PLEK OXA1L PIR PLIN2 FMO1 DYSF CYTIP SLURP1 SASH1 MSRB1 FLT1 HCRT XCL1 CES1 TMEM176B CCNB1IP1 NCOA3
PUF60 CSF2RB SKAP2 INHBB ACP3 OAS1 KLK6 ECHDC3 IL1RN RHOF MAF RALB RNASE6 S100P CD93 MARCHF8 S100A12 DIAPH2 HLA-DPA1 GIMAP4 RTN2 G0S2 SCUBE2 CDH5 MT1X
CXCL14 RAPGEF5 EPS8L1 HYAL1 ARHGEF4 RAB11FIP1 SORBS1 GPC4 DHRS9 ITGA4 IFI44L MYO1C MDK IL15 B3GNT2 ARL4A UPP1 SERPINB4 TRIB2 GPR183 GAB2 CAVIN3 IDO1 CXCL6 TLK2
KLF4 ANK2 PTEN CD86 ST6GAL1 CAST GZMA GREM1 ACOT7 STK10 ENPP4 SPINT2 TUBA4A AGTR1 GPR65 SIRPA DHRS3 CLEC4A MPHOSPH8 PCGF2 PIM1 COXFA4L2 CEACAM1 IVL

Decreased expression (250):
GNAS, TIMM22, SERPINA1, NEAT1, CHI3L1, IKBKE, COPS7A, WDR7, MAP7, RAD23B, AGR2, SFTPB, CDC20, EFR3A, ENPP1, PCP4, AMIGO2, ESR1, PEG3, GGH, SCRG1, REEP1, CD9, CTSB, MSX1,
ACSL5, UGT2B17, TYMS, MYT1L, CST3, GFAP, PRPF4, SLC26A2, TOX, PIK3R1, TNNC1, PCLAF, SKP2, RCN2, VTCN1, LUM, FAM120A, CCND1, DLK1, MBOAT7, SFTPA2, GAP43, SLC35D1, CHPT1, PCSK1,
KRAS, MMP7, VPS4B, DHRS2, SPINK2, CD320, LGR5, APLP2, TMEM14A, CTSZ, VAMP1, NDP, SNX7, DDAH1, CTNNA2, MXRA7, KRT19, DSTN, PDIA3, GRK2, AKR1C3, MICAL2, HACD1, LEF1, ZBTB38,
NRGN, KCND3, BAG2, C3, PTN, SIRT3, AQP4, CNR1, GALNT3, RAMP1, EPCAM, TMEM158, SLC35A3, STRAP, HMGB2, ITM2A, THBS4, SORL1, DKK1, DIRAS3, PDLIM3, MYBL1, ATP8A1, FOLR1, BRD2,
CHI3L2, PTCH1, SSX2IP, MT3, FABP1, C1orf56, GRIA2, ARL6IP5, CNTN1, ENC1, SCG5, RAB40B, PTGDS, CTNND2, TPI1, POLE3, ID1, PIAS2, RPRD1A, MARCHF6, AK1, CFI, SCAMP1, TACC3, RGS4,
CKS2, ZBTB18, SEL1L3, AKAP7, SSBP1, SELENOF, HAMP, RNF103, CGRRF1, YBX1, ID3, SNAP25, OLFM4, SLCO1B3, SLC38A1, RAB14, CD99, CDC50A, TMEM41B, TWSG1, TENM1, IL13RA2, ENTPD4, NUDT11, TXNIP,
PBK, CCNI, CLCA1, SPTSSA, GMDS, LMNB1, THAP12, NDUFB6, UAP1, BAALC, SLN, SV2B, NARS1, OVGP1, SCARB2, PFN2, MAOB, SLC35G2, CDH18, PAQR6, CDH10, DTNA, RHOBTB3, MEX3C, TM9SF3,
BTG2, NEUROD1, POPDC3, PPP1R2, TXNL1, COLGALT2, ACTR3B, EPS8, CYTH1, GABRA1, TMEM70, MYBPC1, TSFM, ZBTB35, ABCD3, WT1, BCHE, KIF5B, BHLHE41, GALNT2, SELENOT, COL6A3, PMP2, NPY, CSRP3,
CYTL1, ACYP2, SRSF10, EMX2, NPM3, FASTKD3, TFF3, MELK, CHRM3, PLA2G2A, SYNC, SLC7A11, ARMCX3, NPAS3, NLGN1, NOAZFP, DPP6, ABHD2, SPIN1, ING3, ATP5F1C, NPR3, GNA11, MAGEA12, SLC15A2,
EYA2, ATP2B1, HNRNPA0, SCGB2A1, TSPAN5, TENT5A, ABHD14A, AGAP1, SEPTIN9, GRHPR, MB, HERPUD1, CD4, CEL, SH3BGRL3, PKIA, SH3BGR, GPM6A, TPSAB1, ABHD3, TGOLN2, ZNF415, FAM169A, SLC26A3, TASP1
